# NFATC3

Organism: Homo sapiens
Source: Harmonizome dataset LINCS L1000 CMAP CRISPR Knockout Consensus Signatures
Set type: gene perturbation
Association: gene-gene associations by differential expression of gene A following perturbation of gene B
Measurement: gene expression by L1000 assay

nuclear factor of activated T-cells, cytoplasmic, calcineurin-dependent 3. The product of this gene is a member of the nuclear factors of activated T cells DNA-binding transcription complex. This complex consists of at least two components: a preexisting cytosolic component that translocates to the nucleus upon T cell receptor (TCR) stimulation and an inducible nuclear component. Other members of this family participate to form this complex also. The product of this gene plays a role in the regulation of gene expression in T cells and immature thymocytes. Several transcript variants encoding distinct isoforms have been identified for this gene. [provided by RefSeq, Nov 2010] (NCBI Entrez Gene Database, 4775)

Increased expression (249):
XIC, CHI3L1, RAD23B, ENO2, BMP4, NRGN, UBE2S, INSIG1, HS2ST1, BAMBI, BIRC5, VCAM1, TMEM158, S100A8, PTGS2, SSBP2, PIK3R1, DACH1, FOXM1, CXCL9, CITED2, ESR1, SERPINE2, EFEMP1, CXCR4,
PAN2, SLC37A4, RHOB, PRG2, CDKN3, FBXO5, H2AZ2, DLGAP5, IDI1, CNPY3, IRX5, TXNDC9, NMU, WASF1, CCNA2, CD2, TMSB15A, AURKB, PPA2, HSD11B1, DENND2D, PRKACB, FSD1, NHERF1, SMC1A,
ITPR3, TIA1, CXCL3, GRIA2, YKT6, EXT1, IMPA2, BEX3, CYB5A, CD55, RAD51AP1, NVL, SPC25, SLC3A1, HMGN4, NDRG1, OIP5, NEIL3, ANKRD10, CLC, PNKP, CEMIP, CDCA3, CSRP3, H1-0,
UBP1, CIAO3, FADS1, AKAP7, AMD1, F2R, PIMREG, HNRNPH3, CST3, CDK1, PRKD3, NDC80, CEP70, CHEK2, TRIM28, INTS15, SOD2, APMAP, H1-10, DDR2, MAD2L1, PPP2R3C, DNAJC15, PLK1, ODC1,
RNASE2, ITGB3BP, SSX2IP, MCUR1, MYBL1, KCNS3, ENC1, MANSC1, SAC3D1, DCK, MIS12, SUB1, ALDH3A2, IGFBP1, FRAT2, CHN1, H2AZ1, H2AX, NCAPD2, GZMK, WTAP, EIF1AX, RFC3, USP7, MS4A3,
MIOS, LAPTM4B, FASN, CEP76, NUSAP1, HOXA10, SPTSSA, EZH2, CDC25B, TNC, ERAP2, TCIM, DEK, HNRNPH1, LIG1, RAPSN, C2CD5, THAP10, UBE2E1, ESPL1, DSCC1, CD9, STMN1, COQ2, NTS,
TARDBP, AURKA, NCKIPSD, DEPTOR, RSBN1, HP, LBR, ELP5, USP1, ETV1, TOP2A, PPP1CC, BUB3, CXCL1, DLEU1, P3H2, TPSAB1, PRP4K, S100A9, ANGEL2, ITGBL1, PPBP, PSIP1, PPP3CB, NR1D2,
PAFAH1B3, TRMT5, THAP1, HAUS4, TGFB1, RLIG1, NUCKS1, DHCR7, SAP30, PON3, KIF11, TPD52L1, SFPQ, TMX1, CKS2, SKIC8, STK39, TMEM14B, CENPE, CDC7, SPOCK1, POLD1, MUC1, MRPL12, E2F8,
TOP2B, ADD3, PAFAH1B1, PBK, ADSL, RPA3, SLC27A5, METRN, PHB2, AIMP1, PKM, YME1L1, LSM3, CEP55, PDCD2, RUFY3, OLFM4, SAXO6, NPR3, LMNB1, UBE2D3, FEN1, NELL2, GATA3, COPS4,
G3BP1, IL13RA2, CBX3, VPS51, KLHDC3, PELI2, MMP9, PYGB, SLC25A6, GNG10, PCP4, PRKAR2B, HPGD, TACC3, ZNF184, NCAPG2, SREBF1, TMEM106C, HNRNPA3, HYOU1, GNPTAB, TK1, NAT1, TAF15

Decreased expression (249):
RPS4Y1, IFI27, MX1, MGLL, FABP4, IFI44L, MAGEA3, EIF1AY, A2M, IFI6, CDKN1A, CD36, COG7, MX2, TACSTD2, OAS1, KDM5D, MVP, CAST, ISG15, KYNU, DNAJB6, PEG3, MSMB, KRT14,
SELENOP, PBX3, TM4SF1, TPPP3, OAS2, PAPSS2, IFIT1, MAGEA12, AKAP12, TNFSF10, TNS1, TUBB2A, HLA-DQA1, PPARG, CRABP1, TFF3, RRAD, ADIRF, AGTR1, NT5E, FABP5, MUC16, GNAS, AZGP1, CDH5,
DLK1, THBS4, ANXA1, BPIFA1, GADD45A, TGM2, RASSF2, IFIT3, KRT23, LAMP3, OAS3, CEACAM5, CXCL14, LXN, AQP1, IFI44, PALMD, SASH1, APOD, CDH1, MYO1C, RNASE1, ZFHX4, SPATS2L, COX7A1,
STK10, RFTN1, GSN, SEC14L1, TGFBR3, QPRT, KRT5, CD93, SPRED2, WDR7, FHL2, HLA-DRB1, MEOX2, HMOX1, KRT13, SP110, ASXL2, RSAD2, DEFB1, KLF6, UPK1B, LGALS3BP, TSPAN3, SPRR3, COL9A3,
CX3CL1, DDX3Y, CYBA, CYP4B1, TRIM22, CD74, COL5A2, NPIPB3, ZNF185, SWAP70, MTF2, EGFL6, RAI14, JPT2, WASHC4, APOLD1, IRF9, FCGBP, CPM, PTPRN2, TGFB3, MAGED2, SPOCK2, AKR1C2, CREM,
RBM47, CLDN5, SNAP25, KLK6, RCBTB2, MT1M, AKR1B10, ZNF91, LGALS9, COPG1, WLS, MYBPC1, ANO1, SLC2A10, PRDX6, LCP1, POR, KRT7, TCN1, SLC12A2, SOX11, ZIC1, MDK, SH3BP4, SAMD9,
SLC16A6, AHNAK, BBOX1, BHLHE41, LRRC17, MSN, PDGFD, TMEM140, DRC9, CES1, SOX9, LAPTM5, LY6D, PCOLCE, S100P, SYNPO, SPTBN1, ZDHHC11, POLR2I, KRT81, LASP1, STAT3, LSP1, MEAK7, RGS5,
B4GALT5, PLAGL1, IGF2BP2, DYNC1LI2, MET, POPDC3, BAG3, TIPARP, KLK10, KRT6A, F3, MAP1LC3B, LIMS1, FMO1, NUTF2, CRIP1, PABPC4, TERF2IP, GMFG, HMGA2, MUC5B, PGF, SIRPA, TSPAN8, TIMM17B,
CLIC5, SRPX, PMAIP1, MAGEA4, WFDC1, RTCA, SMAD3, TNFRSF10B, TADA2A, PTN, IFI35, REXO2, HEY1, CD58, OASL, LAT2, ASS1, HLA-DPA1, CAPN6, HNMT, PDGFRL, PIEZO2, MELK, MYO1B, DAXX,
WSB2, LEPROT, RBMS1, RIGI, OPN3, H2BC12, PHF11, LRRFIP1, FOSB, TSPAN1, TPBG, CYBB, HCLS1, IGFBP4, PNMA1, GPR137B, KLK11, ANK2, C5AR1, TXN, MUC5AC, AHSA1, RBM34, ADAM19

Link: https://ncbi.nlm.nih.gov/gene/4775
